Organism: Homo sapiens
Source: Harmonizome dataset LINCS L1000 CMAP CRISPR Knockout Consensus Signatures
Set type: gene perturbation
Association: gene-gene associations by differential expression of gene A following perturbation of gene B
Measurement: gene expression by L1000 assay

Increased expression (250):
CXCL14 MT1E SLC38A1 SPRED2 CXCL12 PITX3 DHRS2 FABP4 GABRP XIC GNAS SGCE RFTN1 FHL1 HTRA1 ANPEP SGK1 FBLN5 AQP3 PSCA LCP1 MGLL TFPI KRT5 AMDHD2
SPINK1 MYBL1 PDGFRA PDLIM2 DAB2 PTPRE FNDC3B DENND1B DYNLL1 HMGA1 KRT14 SFRP1 TNNI2 PEG10 MT1H LOX FABP7 H1-10 CRYAB MT1HL1 LY6E FBN2 CRYBG1 TMEM243 MT1F
MMP1 CRABP2 MYBPC1 TNNC1 USP13 BLNK SPARC SH3BGRL3 MFAP5 MXRA7 DRAM1 RTN2 LOXL2 SDC2 PPP1R3C PLK1 RGS13 SHB HSD17B2 SLC75A1 TPM2 SPRY2 EEF1A2 CNOT7 TM4SF1
TMT1A FZD2 FGFR1 MBD2 FSD1 MT1G COPS7A SNX7 FOXG1 KRT18 SORBS3 HSPB1 HSPA1A EDN3 C3 PLEKHM1 ACTN4 PPP1R14B KCNJ16 RAB29 EMP1 PHLDA1 SLC2A10 KLHL41 EEF1D
U2AF1 MT2A PFKFB3 PXDN ID1 DGKZ SIX1 BMP2 PDGFRL ADH1B ELK3 MT1X TNNI1 TNNT1 MME FIS1 KCTD12 TIMP1 ALDOA MGAT4B VTCN1 ALB FADS3 S100A10 AMOTL2
BAX SDC1 NR2F2 NUDT9 PAPSS2 FBP1 EIF5A SERPINA5 ECM1 TWF2 CTSD KRT7 NDE1 ID3 LRRC17 SLIT2 BCL6 CD9 TPBG FOXD1 TAGLN ARPC1B CXCL6 ENG HOXC6
PXDC1 CLIC5 AURKB PRKX SLC2A5 PLXND1 SPHK1 CLTB AOC1 CYBA MYOZ2 RBMS1 CCN2 SEMA5A MYL9 CLDN8 BHLHE41 RABAC1 GTSE1 CDV3 PABPC4 PDLIM5 FST FCGBP KRT19
OAZ1 NELL1 CLIC3 TCF7L1 TULP3 PLEKHJ1 TFPI2 TNNT3 NLGN1 DSE ADD3 SIRPA COL6A1 PLAAT1 FBLN2 XPO7 MAPKAPK2 LGALS4 ZNF395 CTSE TIMM22 GPNMB FN1 F3 CA2
FGF9 SPOCK1 UGT2B28 TSPAN4 BMP4 ADIRF BTF3P11 NBEAL2 MYBL2 TIMP3 CRIP2 GOLGA8A HERPUD1 MYL1 MYOT UBE2S ABCB1 CSRP2 MBOAT2 EHHADH MMP7 LSP1 PPP4C PEX2 KHDRBS3
BASP1 POLDIP2 GAREM1 MRC2 LEPROT ADAM9 PLLP SRPX RAP2A VAMP8 DOK5 PLIN2 RECK MYL2 COL6A2 THBS1 STIP1 SPINK4 PAN2 IGFBP6 ELAPOR1 SDC4 PRKCD PRKD3 PSMD9

Decreased expression (249):
ATP6V1D, ITM2A, CHKB, RALB, CD2, SSBP2, RNF144A, SORD, TMEM106B, STEAP1, NTS, GZMA, RPS4Y1, CXCL10, COCH, SHTN1, SLC39A8, CXCL11, RDH11, CCL4, SERPINB9, ELOVL5, GCH1, NEFH, RHOB,
CEACAM6, TMSB15A, CTH, HS2ST1, LCP2, HAL, ARG1, GALC, PRAME, CHAC1, IFI6, MNDA, SNX10, PRKCB, WFDC2, ALDH3A2, LEF1, LBH, BCL11B, LAMP3, HBB, SLC27A2, CD69, PTGER3, CTSH,
ARHGEF12, SERPINI1, ARID4A, KLK6, EGR3, CNN3, RTN1, HSDL2, RRM2, SGMS1, CRIP1, ERBB3, CNPY3, COL5A2, NAV3, SPON1, KLK8, RNASE6, LUC7L3, MACF1, DCLK1, B3GNT2, CCNB1IP1, TMOD1, GBP1,
TARS1, HSD11B1, ACP3, GIMAP5, ALDH7A1, KIF1B, OAS1, MAN2A1, IQGAP1, CD200, TDO2, MAF, JARID2, TGFB3, GIMAP6, LCN2, RAPGEF2, PTK2, STXBP6, SEMA4D, TSPAN8, SYNGR3, RARRES1, GAB2, DMXL1,
NFE2L3, PTPN22, KIFAP3, ATP8A1, ADARB1, CDH1, LSM5, UNC13B, RESF1, SELENOP, TM7SF2, GALNT12, CXCL9, LMO3, MPP1, UBR4, CASC3, COL4A5, ACSM3, MMP12, GIMAP4, PAK1, APOL6, ENO2, COL15A1,
RPS5, LGR5, FZD5, FAM111A, NID2, COBL, WDR7, OAS3, ALOX5, GSTT1, IL2RB, ST3GAL6, METRN, S100A12, HDAC4, PLAGL2, ALDH1A3, H2AC25, ARMCX5, AFF1, RBKS, HCP5, NELL2, NQO2, CD3D,
OCRL, TCN1, IDO1, CD55, CTNNB1, ABCC4, GLO1, FRS2, TOM1L1, CREG1, SERINC5, ENTPD1, GZMK, CUL4B, SELL, SKAP1, PRF1, CD46, RASL12, DYSF, LXN, EPPK1, VSNL1, SFTPA2, IFI44L,
ACACA, SLC16A1, MAP7, COL18A1, CYFIP2, GUCY1B1, TMEM135, MYO1C, NPY, MYRF, GCA, PMEL, HEPH, RLN1, SVIL, LCK, ST13, THSD7A, PIR, TGM2, CNTNAP2, NUP58, ALDH9A1, PLA1A, NAB1,
FCGR2A, SMC1A, NOTCH3, VWA1, BPHL, GOLM1, CLDND1, FBXL5, GZMB, ITK, KCNJ2, EHBP1, MLPH, TRIP12, EIF2AK2, JAK2, VAMP3, STIMATE, CST4, GAPDH, CRISPLD2, RCHY1, MYO1D, CXCL13, APOC1,
ME2, GPATCH8, MDM2, NDUFS1, KANK2, FBXO28, CSRP1, CD3E, GBP2, SYT1, MYH10, CLDN1, CD48, HOMER2, BAZ2B, HLA-F-AS1, CD8A, CPA3, GCFC2, CETN2, APOL2, EPHB2, KLK7, UBE2D1

Gene set: MADCAM1
mucosal vascular addressin cell adhesion molecule 1. The protein encoded by this gene is an endothelial cell adhesion molecule that interacts preferentially with the leukocyte beta7 integrin LPAM-1 (alpha4beta7), L-selectin, and VLA-4 (alpha4beta1) on myeloid cells to direct leukocytes into mucosal and inflamed tissues. It is a member of the immunoglobulin family and is similar to ICAM1 and VCAM1. At least seven alternatively spliced transcripts encoding different protein isoforms have been found for this gene, but the full-length nature of some variants has not been determined. [provided by RefSeq, Jul 2008] (NCBI Entrez Gene Database, 8174)
Link: https://ncbi.nlm.nih.gov/gene/8174
